# GSE239844 7 V 5 CRIZOTINIB HUMAN

Organism: Homo sapiens
Source: Enrichr library RummaGEO DrugPerturbations 2025
Set type: genes differentially expressed after treatment with a drug or compound
Resource: https://rummageo.com/

Up-regulated or higher (604):
ABCD3, ACBD5, ACOT8, ACOX3, ADAMTS12, ADCK1, ADCY1, ADGRG4, ADGRV1, AHCYL1, AIMP1, ALAD, ALDH4A1, ALDH5A1, ALDH9A1, ALPP, ALS2CL, ANKRD10, ANKRD45, ANO5, ANO8, AOC2, AP4B1, APCDD1, APOLD1,
AQR, ARHGAP28, ARHGAP30, ARHGAP35, ARHGAP4, ARL17B, ATF6B, ATF7-NPFF, ATG13, ATP1A4, ATP5PB, BCAS2, BCKDHA, BCKDHB, BDNF, BET1L, BEX2, BEX4, BLZF1, BRD1, BRD9, C21orf91, C6orf132, C6orf62, C8orf44-SGK3,
C8orf48, CADPS, CALHM1, CAMK2D, CAPN7, CAPRIN1, CAPZA1, CASP3, CATSPERD, CCDC149, CCDC97, CCL5, CCNB3, CCNH, CD24, CD48, CD5, CDC42SE1, CDC5L, CDH4, CDKAL1, CDKN2A, CDKN2B, CELF2, CELSR2,
CEP72, CEPT1, CERS3, CFAP95, CFDP1, CHML, CHMP1B, CHORDC1, CIAO3, CILK1, CLDN8, CLOCK, CMTR1, CNKSR2, CNKSR3, CNOT12, CNTN3, CNTN4, COG4, COG7, COPB1, CPA4, CPNE1, CPSF2, CRAMP1,
CRBN, CRIP2, CRY2, CSDE1, CSNK1A1, CSTPP1, CTR9, CTRB1, CTSD, CUTA, CYB561D1, CYB5R4, CYP4F3, DBT, DDB1, DDX20, DDX60, DDX60L, DENND2C, DHX38, DMRTA1, DNAAF8, DNASE1, DNM3, DOCK3,
DOK5, DOP1B, DPEP2, DRAM2, DRD1, DROSHA, DUSP10, DYRK1A, EDC3, EID2, EIF4G2, ELF2, ELOA, ELP3, EML5, EPHX2, EPX, ERC2, ERG, ERGIC1, EXOSC10, EYA2, FABP6, FAF2, FAM110C,
FAM193A, FAM209A, FAM90A1, FBLN2, FBXO2, FBXO9, FGR, FMN1, FNBP1L, FNBP4, FOXD3, FRRS1, FSCB, FUT5, FYCO1, GAA, GALNT15, GANC, GATA2, GATB, GBP1, GCN1, GDAP2, GJC2, GJD3,
GLIS2, GLYR1, GNAI3, GOLGA6C, GON4L, GOT2, GPHRA, GRIN2C, GRIPAP1, GRK1, GSTA2, GSTM1, GSTM2, GTF2H2C_2, GTPBP2, H1-2, H2AC11, H2BC12, H2BC15, H2BC18, H2BC21, H2BC4, H3-7, H3C7, H4C15,
HDAC7, HDGF, HDHD2, HELQ, HENMT1, HERC5, HERC6, HFE, HINFP, HIPK1, HLA-A, HLA-DRB4, HLCS, HPS5, HS3ST4, HSFX1, HSPA1B, HSPA6, IER2, IFIH1, IFIT3, IFITM10, IGSF1, IGSF3, ILRUN,
INMT, INPP4A, INPP4B, IRGC, IRS4, IRX2, IRX3, IRX5, IRX6, ITPK1, JADE3, JPT2, JTB, KANK2, KANTR, KCNH8, KCTD15, KCTD20, KCTD8, KDM1B, KDM2A, KERA, KHDC4, KIAA0319, KIAA0513,
KIAA1191, KIF26B, KLF4, KLHL2, KLRF1, KNOP1, KRTAP5-10, LAMC3, LANCL3, LCORL, LDHC, LENG8, LMTK1, LRATD1, LRBA, LRIF1, LRRC56, LRRC7, LRRK1, LTAP1, LY6G6C, LYPLA2, MACROH2A2, MAD2L1BP, MAGEA8,
MAGED4, MAGEH1, MAGI3, MAOB, MAP3K1, MAPK14, MBD1, MCCC1, MCCC2, MCM3AP, MECOM, MED20, MEF2C, MEIS1, MFN2, MINAR1, MMP13, MMP23B, MMP28, MORF4L1, MORN1, MOV10, MPG, MRFAP1L1, MROH7,
MRPS10, MTAP, MTTP, MUSK, MXRA5, MXRA8, MYD88, MYL5, N4BP1, NAPG, NAPSA, NDN, NFIA, NIPAL2, NISCH, NLRP14, NME7, NQO1, NR2F1, NRAS, NRIP3, NUP160, NXF1, NXPH2, OASL,
OAZ3, ODR4, OFD1, OOSP1, OR5T2, OSBP, OVGP1, PACS2, PAH, PATL1, PCDHGB4, PCYOX1L, PDCD6, PDE1C, PDS5A, PDXDC1, PDXK, PDZRN3, PER3, PEX39, PHF8, PHGDH, PHKB, PHKG2, PHTF1,
PI16, PI4KB, PIGA, PIGM, PIK3R3, PIM3, PIP5K1A, PKP2, PLAGL1, PLPPR1, PLRG1, PMM2, PMP22, PNMA6A, POLR2B, POLR2J3, POLR3C, PPIE, PPP1R11, PPP3CA, PPP4R1, PREX2, PRKCQ, PRKG1, PRPF3,
PRPF38B, PRR32, PSMA5, PTGER3, PTOV1, PYGO2, PZP, RAB12, RAB33B, RAB39A, RAB5A, RAB9A, RABL2A, RABL2B, RANBP9, RAP1A, RARG, RBM24, RBSN, RCAN1, RCAN3, RCBTB2, RCOR1, REPS2, RER1,
RFLNB, RHOBTB3, RHOC, RIGI, RIPK1, RNF150, RNF40, RNPC3, ROM1, RPRD1A, RRAGB, RREB1, RSAD2, RSBN1, RUNDC3B, RXRB, RYBP, SARS1, SAXO4, SDCBP2, SDHAF2, SDHC, SDK1, SEC22B, SEPHS2,
SERHL2, SERPINH1, SETBP1, SF3B3, SFT2D2, SH2B1, SH3BP5L, SH3GL2, SH3RF3, SHROOM3, SIKE1, SIRT2, SLAIN2, SLAMF7, SLC19A2, SLC22A15, SLC24A5, SLC25A24, SLC25A42, SLC30A9, SLC44A2, SLFN12, SLIT3, SMG5, SMIM14,
SMIM44, SNRNP200, SNX18, SNX25, SPIN3, SPSB3, SPTY2D1, SRRD, SSR2, SSU72, ST7L, STIM2, STK38, STOX2, STRIP1, STX5, STXBP3, SUMF1, SYAP1, SYNM, SYPL2, SYT15, SYT2, SYT8, TACR3,
TAF11, TAS1R3, TBC1D2, TBCK, TBL1XR1, TBX3, TCAIM, TCEAL2, TCHHL1, TDP2, TEAD1, TEAD3, TENM1, TERB1, TEX48, TEX9, TFAP2A, TFIP11, TGIF1, THNSL2, TIA1, TIGD7, TIMM10B, TIPRL, TLE1,
TLR1, TLR3, TMCO1, TMED3, TMEM126A, TMEM161B, TMEM200A, TMEM217B, TMEM223, TMEM33, TMEM40, TMEM47, TMEM80, TMOD3, TMSB15B, TNNI2, TPBGL, TPPP, TRAM1L1, TRAPPC11, TRAPPC6B, TRAPPC8, TRAPPC9, TRIM16, TRIM2,
TRIM26, TRIM33, TRIM39, TRIM5, TRIM68, TRPM1, TSG101, TSPAN2, TSPAN7, TTC23, TTC8, TTLL11, TTR, TUBGCP6, TWIST1, TXNDC11, TYW1B, TYW2, UBAP2L, UBE2Q1, UBFD1, UBL4A, UBN1, UBR2, UBXN2B,
USP21, USP3, USP33, USP38, USP40, USP47, USP8, VAMP1, VANGL1, VAPA, VAV3, VPS26C, VPS37C, VPS52, WAC, WDR17, WDR45, WDR48, WDTC1, WWP2, XKR5, YJEFN3, YY1, YY1AP1, ZBED4,
ZBED5, ZBTB12, ZBTB22, ZCCHC2, ZDBF2, ZDHHC11, ZFC3H1, ZFP37, ZFPM1, ZKSCAN2, ZKSCAN4, ZNF213, ZNF214, ZNF215, ZNF251, ZNF274, ZNF300, ZNF385D, ZNF419, ZNF45, ZNF561, ZNF592, ZNF599, ZNF606, ZNF618,
ZNF687, ZNF75A, ZNF774, ZRSR2

Down-regulated or lower (694):
TINF2, TRUB1, PBDC1, ISM1, PPRC1, PLBD1, SLC35G2, TGIF2, ATAD1, GJA1, PSMD3, MYH10, GSTO2, TSPAN13, ZNF626, PPP2R3C, LETM2, ZSWIM7, PLAAT1, FAM241B, LCK, H2AC4, RSBN1L, CRCP, CYP27A1,
DENND10, DGCR2, PCDH18, TMLHE, SOAT1, SMN2, NT5C3B, FSTL1, EFR3B, B3GALNT2, TP53I11, FOXK1, ZNF816, ZNF28, TNFRSF25, POMT2, BID, ZDHHC16, RNASEK, EVC2, NAA20, NONO, DAW1, SFMBT2, CNPY4,
DNAJC22, HERC4, PDIA4, MIEN1, PLD2, MSN, AACS, WDR44, KCNC3, PSMA6, LRRC8C, MTURN, CFAP300, NIN, PCDHGB5, SLC16A2, SMLR1, DENND6A, SDF2, SLC15A4, LHFPL6, LAS1L, GPR183, PPIF, UBE3C,
UMAD1, MAP10, LIMD2, ZNF808, FOXRED2, SPPL3, MAGT1, PIGL, TCEAL1, MRPL43, PFAS, CUL1, ZNF736, CD302, NR6A1, UBE2D4, RAB3B, MRRF, CHRDL1, RUNDC3A, RINT1, MAGEB17, ZNF493, SNX12, SMC3,
ARMCX5, NHLRC2, SLC26A11, SGPP1, RPL27, GJD3, CRLF3, PTGER2, FCHSD2, LAYN, KIF12, CALD1, ERLIN1, MRPL32, KRIT1, VOPP1, UGT8, EFNB3, GPR75, VMP1, JCAD, ENDOD1, MOGAT2, SLC25A28, TMEM209,
TOX4, TMED10, ROBO3, GPRASP2, ZNF793, PRTFDC1, CLSTN1, ABCA3, DHX32, DRC11, PLEK2, GHITM, F8A3, MAP2K4, EEPD1, RNF216, TCAF1, ACAA2, BEX3, DPY19L1, CDH24, MYORG, STYX, PPP1R3E, GSC,
VTI1A, G0S2, PABPC4, RNF32, LRRC34, FKBP10, CELF3, POLR3G, HOXC8, TRAF5, PTRH1, PPBP, ACTR1A, YLPM1, TBL2, FAM220A, LHFPL3, BCHE, ACSL4, SLCO1B3, SV2A, MRPL13, EXD2, STAT5B, NCBP3,
TMEM101, ARMH3, RANBP17, UBE2G1, RAB5C, TOP3A, MORF4L2, SLCO4A1, FBXL18, GATAD1, CD163L1, MRPS16, PRDX3, GALNT10, UBAP2, SPECC1L, POP5, PXMP4, H2BC4, OSBPL3, RPL22L1, ACTA2, RRAGD, P2RX5, TCERG1L,
STRN3, MT1M, DOCK2, HCAR1, MTRFR, POC1B-GALNT4, CCDC169, CCBE1, ZNF506, TSPAN6, EIF3A, PHPT1, AP5S1, BCAP29, LMBR1, SLC46A1, SLCO1B1, KCNJ8, ANKIB1, POF1B, ZNF570, SNAPC1, PCDHA12, SMURF1, MRGBP,
TCEAL9, CSRNP3, TRAPPC12, MORN4, SACK1G, UBASH3B, CD320, NAGLU, MICU2, FEZ2, XKR9, MGME1, NENF, ARL4D, ZNF334, SERP2, JOSD2, ATXN7L3, SNX3, CD4, NAT8, ETFB, ZNF229, KDR, CAPZA2,
PKP1, ASL, ARFRP1, NRGN, AATF, NLRP12, NPM3, FERMT2, TAF9B, SLC24A1, VTI1B, RDH11, NKD2, PSMD10, RAD51D, RPS4X, YWHAG, ASPNAT, H2AC11, ZNF57, ZNF280C, PCDHB3, TNFRSF6B, RNASE1, OGFOD3,
ASPHD1, TMED4, MMGT1, ZCCHC8, DTD2, RFK, H2AC25, POGLUT3, TRMT2B, LRCH2, ZNF320, GLIPR2, RADX, GTF2H2C, NR1H2, COCH, MINDY4, PPY, TP53I13, PDCD11, CHST4, EIF2B1, MARCKS, ZNF711, ZDHHC24,
TAX1BP3, MMP9, HLA-DRB3, TNFRSF11B, MCEMP1, NRK, GSX2, POT1, SCRN1, ZNF107, POLDIP2, WIPF1, RAB40A, SMIM30, DDX50, MINK1, PMS2, ZNF655, CDK13, HERPUD2, F8A2, ZDHHC14, LDHD, IGFBPL1, ATE1,
TAGLN3, DLX4, MLEC, TMEM168, SOX21, FAM25G, COL6A3, PMPCA, PDLIM1, WIPI2, TRPM2, LPO, PGRMC1, RAMP2, GCC1, TIMP3, PIGH, ERAL1, GTPBP10, CNIH1, ZNF850, ZNF681, PRORP, FNDC4, CSPG5,
CAMKK2, C17orf78, P2RX7, PHETA2, FSCN1, PLEKHG3, H2AJ, GRK3, GPR37, PXMP2, PNMA2, TLR6, PRSS51, COL15A1, INTS15, ZNF239, RAB2B, GAD1, PFN2, NXT2, ACSS3, PROB1, TYW1, COL17A1, ATOX1,
PCSK7, CLMB, CCDC71L, LPCAT4, ZBTB46, FGFR1, PTPRN2, GSTT2, COL23A1, CTHRC1, DNAJB6, NLRP2, SDC3, MSX1, ATG10, EIF4A1, CRLS1, HDDC2, ZC4H2, AMER1, PHF23, CHSY3, TRMT6, ZNF746, ECHS1,
MCOLN2, RABAC1, SFR1, MRPS2, TGFA, APMAP, FSTL3, GLI3, ZNF595, CDC42EP5, ZNF256, PDZD11, PDE9A, ZNF875, NCF2, GNB4, RPH3AL, GPAM, MPHOSPH9, STMP1, KLHDC8A, XRRA1, BLMH, CASP8, CSF2RA,
TMEM250, GJB2, GSTT2B, ZIC2, GTF2H3, TSPAN18, ZNF682, MAPK1IP1L, NAGS, TMCC2, RAB3IL1, KSR1, FLNC, GABRB3, PLAU, PHKA1, ITGBL1, ERP44, KCNIP3, MANEA, SMARCA1, PDLIM3, GPX3, PLAT, SUMF2,
UNC119B, PACSIN2, EMC10, MYOZ3, SSC4D, SRCIN1, KIAA0753, PCDHB2, CADM3, PYCR1, IER5, LARP6, SFXN4, HOXA13, PRRX2, LRRC37A3, GATC, GNG11, OBSCN, BCCIP, RILPL2, TASP1, FBLIM1, RPL28, MARCKSL1,
ALPK3, PGAP4, AREL1, RNF149, PAPSS2, IDE, STK17A, DAD1, CHRNB4, STARD3NL, RASL11A, KLHL7, ENPEP, HS6ST2, ZNF625, FBXO33, UPK3B, COPZ2, NINL, HOXA1, TMEM87B, GPHN, ADGRE1, RGS10, HIP1,
TNFAIP1, RXYLT1, RPL3, YAE1, MTPN, MCAM, STAT5A, ZDHHC4, ZNF775, RAP1GAP2, GNA12, TWNK, RFTN1, STK32C, MYCBPAP, HOXA3, AVL9, CRISPLD2, STMN3, ITGA2, GNPNAT1, ERAP2, CD44, FBXO27, THAP5,
INPP5F, STEAP1, ACTR3B, PRXL2A, PAPLN, GCLC, TRAPPC1, RFX8, SLC45A3, CYB5D1, TMEM237, ANXA7, ABCD4, SLC71A2, HNRNPC, A4GALT, GNG4, QNG1, DHX33, SPARC, LONRF3, KREMEN1, ANAPC5, MARCHF2, A1BG,
PRSS23, LRIG3, LTBP4, BAIAP2L1, KIAA0930, LGI3, MPV17, KLK10, NUAK2, FAM199X, IGFBP1, SLC52A1, TMEM38B, ZNF585B, NIPAL4, BUB3, C1GALT1, MAP4K5, HECTD2, GLI2, PDIA5, ZDHHC20, TPST1, TRIM10, ELFN1,
TGFB1I1, WAPL, BCORL1, BLOC1S2, RPS6KA6, BAX, DAGLB, DIABLO, TMEM248, FKBP9, C22orf42, DUS4L, GSTO1, TYSND1, LY75-CD302, ZSCAN18, INCA1, PGBD5, SFSWAP, ARMCX6, STARD3, GPX7, ZNF701, HOXC6, PCOLCE,
USP43, COL6A2, AMZ2, TMED2, SCUBE3, RORA, RPSA2, PPT1, AMMECR1, RPL19, UNC50, FAM3A, RGN, MRPS26, TRIAP1, HACD4, NUDT4, PRB3, IFT20, NEMP2, IFT56, HOXA2, RPL26, GRK5, SLC7A2,
ZNF727, NUP50, DTX2, PCSK4, URGCP, MGMT, ZNF558, ADGRB2, ZNF503, ZNF888, CCND2, SLF2, MEIOSIN, GOLGA8F, CDIN1, GOLGA7B, PLEKHO1, CHUK, CASD1, ADAMTS10, PITPNM3, LRFN4, CPNE7, MPDU1, DKK3,
SLK, ZNF83, P3H4, QPCT, SLC35G1, PHTF2, ALG13, COPRS, ZNF761, TMEM120B, SERPINB9, POLR1F, ZNF555, CYP24A1, C7orf25, CDKL1, AP1S1, CLEC11A, MLH3, GAB3, NACAD, NIPSNAP2, MAGEC2, TAGLN, TARBP1,
COX15, GATA3, TCEAL6, USP42, RFTN2, PRPS1L1, PIK3AP1, PPA1, GTF2A1, ARHGAP15, FOXL1, BTG2, GNA15, MMS19, SUGCT, ZNF26, PRR5, CYP11A1, PGGHG

Study: GSE239844
